Organism: Homo sapiens
Source: Enrichr library LINCS L1000 Chem Pert
Set type: genes differentially expressed after treatment with a drug or compound
Resource: https://clue.io/

Up-regulated or higher (178):
ABCA4, ABRAXAS2, ACADL, ACOX3, ACTG1, AFF1, AGBL5, AHCYL2, AIRIM, AKR1C2, ALAS1, ALDH7A1, ALDOB, ANKRA2, ANXA11, AOC3, AP1S1, APBB2, APIP, ARHGAP11A, ARHGAP28, ARHGEF2, ARID1A, ARL4C, ARSD,
ASAP3, ASS1, ATAD2, ATP6V0A1, ATXN2L, BAX, BEX4, BIRC2, BMP3, BNIP3, C10orf95, C11orf71, C3orf36, C6orf120, C9orf40, CA12, CACNA1D, CALCRL, CAPRIN1, CCKBR, CCNA1, CCNA2, CD2BP2, CDS2, CHRDL1,
CLASP2, CLEC4A, CNOT3, CNOT8, COCH, COL18A1, COL1A1, COL4A3, COPS7B, COPS8, CREG1, CRISP1, CS, CTNNA1, CUL4B, DBH, DCLK1, DHRS12, DICER1, DKFZP434A062, DLEC1, DNAH3, DNASE1L3, DSN1, DUSP1,
EIF2D, ELK1, ELP4, EMG1, EPOR, ERG, FAM182B, FBXO24, FBXO9, FOXN3, FRS2, FSHB, FZD9, GADD45A, GALNT3, GHR, GJB3, GNAI2, GNAI3, GNAQ, GNAT1, GOLGA1, GTF2H3, GTSE1, GULP1,
H2AX, HFE, HMOX1, HSPH1, IDS, IGFBP1, IGHM, IL16, IL22RA1, ITGB3, ITGB4, ITPR2, JUN, KAT2B, KAT7, KCNK10, KCNQ1, KCTD12, KHDRBS3, KIF18B, KIF5C, KIR3DL1, KLHL26, KRT24, KRT31,
MAP3K4, MELK, MFNG, MICALL1, MPIG6B, MSX1, NABP2, NFIB, NOLC1, NPHP4, NPM1, NPY, NR2F6, NRF1, NRG1, NRSN2, NRTN, NUDCD3, P4HTM, PAGR1, PLPBP, PMPCA, PNLIPRP2, POGLUT2, PPIG,
PRKCQ, PRY, PTGES, PTPN12, PTPRC, RARB, RASA1, RELB, RETREG2, RNH1, SLC22A17, SLC27A3, SPIDR, ST3GAL6, TAF7L, TBC1D9B, TCP11L1, TEDC2, VCAM1, VWA7, WASHC3, XK, ZNF586, ZNF821, ZNF83,
ZNF862, ZNF91, ZSCAN32

Down-regulated or lower (143):
AASDHPPT ACTN4 ACTR5 ADAM11 ADM AHSA1 AHSG AIMP2 AKTIP ALDOB ALX3 ANAPC1 APBB2 APOB APOBEC3G ARAP2 ARHGAP25 ARHGEF17 ARID5B ARIH2 ASMT ATG9A ATP2A3 ATP6V0C ATP6V0E2
ATP6V1C1 B3GALT1 BAHCC1 BBIP1 BBS4 BGN BHLHE40 BLK BMP4 BMP6 BRF2 BTG3 C11ORF48 CACNA1I CALY CAND1 CAPZA2 CASKIN2 CASP3 CCL5 CD209 CD81 CDHR1 CDK5RAP3 CDKN1C
CES1P1 CGGBP1 CHD3 CHL1 CISD1 CLIC3 CLN3 CRBN CRHR2 CSPG5 CTNS CYP2A7P1 DAXX DCLK2 DDX3X DMAC2L DSP EBF2 EHD1 EHMT1 EIF1AX ELF5 ELK4 EP300 EPO
ERAP1 ERGIC3 ERLIN1 EYA2 FBXO11 FDFT1 FERMT2 FHL2 FKBP4 FOXD2 FTSJ1 GAPDH GHITM GNA11 GNPDA1 GPAA1 GRIN1 GTF2E2 H3C8 HFE HLA-DMA HNRNPA3P1 HSPA1A IPO9 ITFG2
ITGB8 JMJD6 JPT2 KDELR2 KLHL25 LOC1720 LPGAT1 MAPKAPK2 METRN MST1R NOSIP NOX4 NPR2 NRAS NUSAP1 PCM1 PGRMC1 PRKAR1A PRKAR1B PRR5 PSTPIP2 PUS7L RAC2 RECK RFX5
SESN1 SFN SGF29 SH3BP5 SLC25A16 SNHG20 SNU13 SPEN TMCO1 TMEM258 TMPRSS3 TSKU UBR7 USP14 XBP1 ZNF148 ZNF79 ZNHIT6

Gene list: CPC011 A549 6H-vorinostat-10.0
